Gene list: Cortex RNA M5 Module (Green) PMID26900923
Species: Homo sapiens
Database: Enrichr library HDSigDB Human 2021
Study: PMID:26900923
Set type: gene signatures collected for Huntington's disease research
Resource: https://www.hdinhd.org/

Genes (1111):
AARS2, ABCA2, ABCB9, ABCD4, ABCG4, ABHD16A, ABHD8, ABI3, ABL1, ABTB1, ABTB2, ACAA1, ACADS, ACADVL, ACBD4, ACBD6, ACHE, ACOT8, ACTA1, ACTL6B, ACTR5, ADAM11, ADAM15, ADAMTS10, ADAMTS2,
ADAMTS4, ADAMTSL4, ADAMTSL5, ADAT3, ADCK5, ADGRB1, ADGRB2, ADRM1, AFG2B, AGAP2, AGAP3, AGRN, AJM1, AKAP8L, AKR7A2, AKR7A3, AKR7L, AKT1, AKT1S1, ALDH16A1, ALDH2, ALDH4A1, ALKBH6, ALKBH7, AMN,
ANGPTL6, ANKRD13D, ANKRD24, ANKRD9, ANO8, AP1M1, AP2A1, AP2S1, AP5Z1, APBA3, APC2, APLP1, APOE, ARF5, ARHGAP17, ARHGAP22, ARHGDIA, ARHGEF1, ARHGEF10L, ARHGEF19, ARL2, ARL6IP4, ARMC6, ARPC1B, ASB2,
ASB6, ASPHD1, ASPHD2, ATF5, ATF6B, ATG2A, ATN1, ATOX1, ATP13A1, ATP13A2, ATP5F1D, ATP6V0C, ATP9A, ATXN2L, ATXN7L2, ATXN7L3, AUP1, AZIN2, B3GAT1, B3GAT3, B4GALNT4, B4GALT2, B4GALT7, B9D2, BABAM1,
BAD, BAG6, BBC3, BCAM, BCAN, BCKDHA, BCOR, BEAN1, BEGAIN, BICRA, BIN1, BOLA1, BOLA2, BOLA2B, BOP1, BORCS5, BORCS6, BRSK1, BTBD17, BTBD2, C1QA, C1QB, C1QC, C1QL1, C1QTNF12,
C1QTNF4, CA11, CABIN1, CACNA1G, CACNA1H, CACNB3, CACNG7, CACNG8, CACTIN, CAD, CADM4, CALCOCO1, CALY, CAMK2N2, CAMSAP3, CANT1, CARM1, CARMIL2, CARMIL3, CASKIN1, CASKIN2, CASZ1, CBARP, CBX6, CC2D1A,
CCDC102A, CCDC107, CCDC120, CCDC124, CCDC22, CCDC61, CCDC74A, CCDC74B, CCDC85B, CCDC85C, CCDC88B, CCDC9, CCDC92, CCHCR1, CDC42BPB, CDC42BPG, CDC42EP4, CDC42EP5, CDH22, CDK10, CDK2AP2, CDK5R2, CDKN1C, CDKN2D, CEBPB,
CEBPD, CELF3, CELF4, CELSR3, CENPB, CHADL, CHCHD10, CHERP, CHPF, CHPF2, CHST12, CHST2, CHST8, CIC, CILP2, CITED4, CKB, CLASRP, CLCN1, CLCN2, CLPP, CLPTM1, CLTB, CNIH2, CNPY3,
COL11A2, COL16A1, COL27A1, COL5A1, COMMD4, COMTD1, COPE, COQ8B, CORO6, CORO7, COTL1, COX14, COX6A1, COX6A2, COX8A, CPSF1, CPT1C, CRACR2B, CRELD1, CRLF2, CROCC, CRTC1, CRYBB1, CRYBB3, CSF2RA,
CSNK1G2, CST3, CST6, CTBP1, CTU1, CTU2, CUEDC1, CUL9, CUX2, CYREN, CYTH1, DACT3, DALRD3, DAPK3, DAZAP1, DBNL, DCAF15, DCTN1, DDAH2, DDR1, DDRGK1, DDX39B, DDX49, DDX54, DENND3,
DENND4B, DEXI, DGCR6, DGCR6L, DHX37, DIRAS1, DLGAP3, DMWD, DNAJB2, DNAJC30, DNAJC4, DNM2, DOCK6, DOHH, DOK7, DOLPP1, DOT1L, DPM3, DPYSL4, DTX1, DTX3, DUS3L, DUSP26, DUSP28, DVL1,
DVL1P1, DVL2, DVL3, DXO, DYRK1B, EBF4, EDC4, EDEM2, EDF1, EEF1D, EEF2, EFS, EGFL8, EGLN2, EHBP1L1, EHMT2, EIF6, ELOB, EMC10, EMC9, EME2, EMX1, ENDOG, ENGASE, ENHO,
ENKD1, EPHA8, EPHB6, EPN1, ERCC2, ESPN, ESRRA, EVA1B, EXOC3L1, EXOSC4, EXOSC5, EXOSC6, FAAH, FAM110B, FAM110D, FAM131C, FAM171A2, FAM181B, FAM193B, FAM222A, FAM53A, FAM89B, FASTK, FASTKD4, FAU,
FBF1, FBLL1, FBRSL1, FBXL12, FBXL15, FBXL16, FBXL18, FBXL6, FBXO2, FBXO27, FBXO31, FBXO41, FBXO44, FBXO46, FBXW4, FBXW5, FBXW9, FCHO1, FCRLB, FDX2, FDXR, FGD2, FHIP2B, FIZ1, FKBP8,
FLOT1, FLYWCH1, FLYWCH2, FOXP4, FRMD8, FRMD8P1, FRS3, FSD1, FUCA1, FUT2, FUT2BP, FUZ, FXYD7, FZD5, FZD8, FZD9, FZR1, G0S2, GADD45G, GADD45GIP1, GAL3ST1, GALK1, GALT, GAS2L1, GAS6,
GCN1, GET4, GGA1, GIGYF1, GIPC1, GJD3, GNA11, GNA12, GNAZ, GNB2, GOLGA7B, GON7, GORASP1, GP1BB, GPAA1, GPR135, GPR137, GPR150, GPR27, GPX1, GRHPR, GRIK5, GRIN1, GRIN2D, GRINA,
GRK6, GTPBP3, GTPBP6, H1-10, H2AC4, H2AC8, H2AJ, H2AX, H2AZ1, H2BC5, HAGHL, HAPLN2, HCFC1R1, HCN2, HCN3, HDAC10, HDAC7, HDGFL2, HECTD3, HHIPL1, HIC1, HIP1R, HK1, HMG20B, HMGA1,
HNRNPM, HNRNPUL1, HRH3, HSF1, HSF4, HSPA1L, HSPBP1, HTR6, HTRA2, IBA57, ICAM5, ID1, ID3, IER5L, IFFO1, IFITM10, IGFBP6, IGLON5, IGSF21, IGSF8, IL17D, IL17RC, IL3RA, IMPDH1, INHA,
INO80B, INSYN1, INTS1, IPO4, IQSEC1, IQSEC2, IRF2BP1, IRF3, ISOC2, ISYNA1, JAG2, JAK3, JAKMIP1, JOSD2, JPH3, JPH4, JUND, KATNB1, KCNC4, KCNG2, KCNH2, KCNH3, KCNJ4, KCNK12, KCNMB4,
KCNN1, KCNQ4, KCNT1, KCP, KDM4B, KEAP1, KIF19, KIF26A, KIFC2, KIFC3, KISS1R, KLC1, KLC2, KLC4, KLHDC8B, KLHL17, KLHL26, KMT5C, KRABD3, LDB1, LEMD2, LENG8, LGI3, LHX2, LIN7B,
LIPE, LLGL1, LMF1, LMF2, LMNA, LMO1, LMTK1, LMTK3, LONP1, LORICRIN, LPCAT4, LRFN1, LRFN3, LRFN4, LRG1, LRP10, LRP3, LRRC14, LRRC24, LRRC45, LRRC4B, LRRC73, LSM4, LTBP3, LTBP4,
LTBR, LURAP1, LY6H, LYPLA2, LZTS2, MAFA, MAN2A2, MAN2C1, MAP2K2, MAP2K7, MAP3K10, MAP3K11, MAP4K2, MAPK8IP1, MAPK8IP2, MARCHF9, MARK4, MAST1, MATK, MATN4, MAZ, MBD3, MBD6, MCRIP2, MCRS1,
MDK, MED15, MED16, MED24, MED25, MEGF8, METRN, MEX3D, MGAT1, MGAT4B, MGAT5B, MGRN1, MIB2, MICALL1, MID1IP1, MIER2, MIF, MIR212, MIR9-1, MLLT6, MMP28, MOAP1, MOSPD3, MPC1, MPST,
MRPL12, MRPL34, MRPL38, MRPL4, MRPL43, MRPL52, MRPL54, MRPS12, MRPS26, MSTO1, MSX1, MTA1, MTHFSD, MVK, MYBBP1A, MYDGF, MYH14, MYH7B, MYPOP, NACAD, NAT14, NBEAL2, NCDN, NCKAP5L, NCKIPSD,
NCLN, NDOR1, NDUFA13, NDUFA2, NDUFA7, NDUFAF3, NDUFAF8, NDUFB10, NDUFB11, NDUFB7, NDUFS7, NECAP2, NECTIN2, NEURL1, NEURL4, NFKBIB, NFKBIL1, NISCH, NKD1, NKX6-2, NLGN2, NME3, NOL3, NOL6, NOP53,
NOSIP, NOTUM, NPAS1, NPDC1, NPEPL1, NPHP4, NPTXR, NR1D1, NR1H2, NR2F6, NRTN, NRXN2, NSUN5, NSUN5P2, NTMT1, NTN5, NTNG2, NUDC, NUDT22, NYAP1, OBSL1, OGDHL, OGFOD2, OGFR, OLIG1,
OPLAH, ORAI1, OSBP2, OSBPL5, OTUD7A, OXCT2, P4HTM, PABPC4, PACS2, PACSIN3, PAK4, PALM, PANX2, PAQR4, PARD6A, PAXX, PCBP4, PCGF2, PCNX3, PCSK1N, PDLIM4, PDLIM7, PELI3, PEX14, PEX16,
PEX6, PGLS, PGP, PGS1, PHACTR3, PHC1, PHC2, PHETA1, PHF1, PHF2, PHGDH, PHLDA3, PHLDB1, PIAS4, PICK1, PIGQ, PIGT, PIGY, PIK3CD, PIK3R2, PIM3, PITPNM1, PKMYT1, PKN1, PLBD2,
PLCD1, PLCD3, PLCH2, PLCXD1, PLEC, PLEKHG3, PLEKHH3, PLEKHM2, PLPP7, PLPPR2, PLPPR3, PNKP, PNPLA2, PODXL2, POLD1, POLR2I, POLRMT, POMGNT2, POR, POU3F1, PPAN, PPAN-P2RY11, PPDPF, PPFIA3, PPP1R12C,
PPP1R14A, PPP1R16A, PPP1R35, PPP1R9B, PPP2R5B, PRPF40B, PRR12, PRR7, PRRC2A, PRRT1, PRRT3, PSD, PSEN2, PSMB10, PSMD3, PTGER1, PTK7, PTOV1, PTP4A3, PTPRS, PURA, PUSL1, PXN, PYCR2, PYCR3,
R3HDM4, RAB11FIP3, RAB11FIP5, RAB1B, RAB1C, RAB4B, RABAC1, RABEP2, RAI1, RANBP3, RARG, RASAL1, RASIP1, RBCK1, RBFA, RBM38, RBM42, REEP2, REEP6, RELL2, REPIN1, REX1BD, REXO1, RFNG, RFX1,
RGL2, RGL3, RGMA, RHBDD3, RHBDL1, RHOB, RHPN1, RING1, RITA1, RNASEH2C, RNF123, RNF126, RNF208, RNF31, RNH1, RNPEPL1, ROGDI, ROMO1, RPL10A, RPL12, RPL28, RPL31, RPL34, RPL36, RPL7A,
RPLP0, RPLP0P6, RPLP1, RPLP2, RPRML, RPS10, RPS16, RPS26, RPS26P11, RPS6KA4, RPS6KB2, RPS6KL1, RRP9, RSPH3, RTKN, RTN2, RUNDC3A, RUSC1, RUSC2, RUVBL2, RXRB, SAC3D1, SAFB2, SAMD14, SARM1,
SART1, SART3, SBF1, SBNO2, SCAF1, SCAF4, SCAMP3, SCAMP4, SCAND1, SCAP, SCARF2, SCRIB, SCRT1, SCX, SCYL1, SDC3, SDSL, SELENOM, SELPLG, SEMA5B, SEMA6B, SEMA6C, SESN2, SETD1A, SF1,
SF3A2, SF3B5, SGSM3, SGTA, SH2B2, SH3GLB2, SHANK1, SHANK3, SHD, SHFL, SHMT2, SIDT2, SIPA1, SIRT2, SIRT4, SIRT6, SIRT7, SIVA1, SIX5, SLC12A9, SLC16A11, SLC22A17, SLC25A1, SLC25A10, SLC25A29,
SLC25A39, SLC27A1, SLC2A6, SLC2A8, SLC35A2, SLC35E4, SLC35H1, SLC38A10, SLC39A13, SLC39A3, SLC4A3, SLC68A1, SLC75A1, SLC8A2, SLC9A1, SMG9, SNAPC4, SNCB, SNRNP70, SNRPA, SNRPB, SNRPF, SNTA1, SNX11, SNX15,
SNX21, SNX22, SNX8, SOD3, SORBS3, SOX10, SPACDR, SPEG, SPG7, SPHK2, SPIRE2, SPNS1, SPPL2B, SPSB3, SRCIN1, SRP54, SRSF4, SSBP4, SST, STK11, STK11IP, STMN3, STOML1, STRN4, STUB1,
SYDE1, SYMPK, SYN1, SYS1, SYT3, SZT2, TADA3, TAF1C, TAFA5, TAPBP, TBC1D10B, TBC1D17, TBC1D9B, TBCC, TBKBP1, TBX2, TCF3, TCIRG1, TECPR1, TELO2, TEPSIN, TESK1, TEX264, TFEB, TFIP11,
TFPT, TGFB1, TGFBR3L, THAP7, THOP1, THRA, TIMM13, TIMM23, TIMM23B, TLCD3B, TLE2, TLE5, TLN1, TMBIM6, TMCC2, TMEM115, TMEM121, TMEM132A, TMEM134, TMEM145, TMEM150B, TMEM151A, TMEM160, TMEM161A, TMEM179,
TMEM184B, TMEM191B, TMEM191C, TMEM201, TMEM205, TMEM223, TMEM234, TMEM240, TMEM266, TMEM44, TMEM63B, TMEM94, TMUB1, TNK2, TNRC18, TOMM40, TOX2, TP53I13, TPGS1, TPPP3, TPRA1, TPST2, TPT1, TPT1P8, TRABD,
TRADD, TRAPPC14, TRAPPC5, TRAPPC6A, TRAPPC9, TRIL, TRIM11, TRIM3, TRIM41, TRIM46, TRIOBP, TRMT1, TRMT61A, TSLIG3C, TSPAN17, TSPOAP1, TSSC4, TSSK6, TST, TTC9B, TYK2, TYMP, TYSND1, UBA52, UBE2O,
UBTD1, UBXN1, UBXN6, UFSP1, UNC45A, UQCRC1, UQCRQ, URGCP, USF2, VARS1, VARS2, VASP, VEGFB, VGLL4, VPS18, VPS37B, VPS37C, VPS37D, VPS51, VPS72, VSTM2B, VSTM2L, VWA5B2, WBP1, WDR13,
WDR18, WDR46, WDR81, WHR1, WIZ, WNK2, WSCD1, XAB2, XRCC1, XYLT2, YBX2, YDJC, YIF1B, YIPF3, YPEL3, YPEL4, ZBTB45, ZBTB48, ZBTB7A, ZBTB7B, ZC3H7B, ZDHHC1, ZDHHC8, ZER1, ZFP64,
ZFPL1, ZFR2, ZFTA, ZFYVE21, ZFYVE27, ZMIZ2, ZNF205, ZNF219, ZNF282, ZNF296, ZNF319, ZNF335, ZNF358, ZNF385A, ZNF428, ZNF511, ZNF513, ZNF574, ZNF575, ZNF579, ZNF580, ZNF628, ZNF653, ZNF668, ZNF689,
ZNF692, ZNF703, ZNF710, ZNF76, ZNF771, ZNF787, ZNF865, ZNHIT2, ZNRD2, ZSWIM8, ZYX
